Organism: Mus musculus
Source: Enrichr library Gene Perturbations from GEO
Set type: genes differentially expressed after knockdown, knockout, mutation or overexpression of the named gene
Resource: http://www.ncbi.nlm.nih.gov/geo/

Up-regulated or higher (361):
2310022B05Rik, A730034C02, Abhd17a, Aco2, Ahcy, Akr1a1, Alad, Aldoa, Alg2, Anapc2, Ap1m1, Ap2b1, Ap2m1, Apbb1, Aplp1, Arhgap33, Arhgdia, Arpc3, Arpc4, Atcay, Atp1a3, Atp1b2, Atp5f1d, Atp5mc1, Atp5mf,
Atp5pb, Atp5pd, Atp5po, Atp6v0a1, Atp6v0b, Atp6v0d1, Atp6v0e2, Atp6v1c1, Bag6, Banf1, Bccip, Bhlhb9, Bmerb1, Bsg, Calm1, Calr, Caly, Camk2n2, Camsap3, Capns1, Cbx4, Cct5, Cct7, Cd24a, Celf5,
Cfdp1, Cfl1, Chd3, Ckb, Clip3, Cnih2, Col4a1, Col4a2, Copa, Crip2, Crmp1, Csdc2, Csnk2b, Cspg5, Ctbp1, Ctnnb1, Ctsb, Ctsd, Ctsz, Ctxn1, Cul7, Cyth2, Dbn1, Dctn1, Ddb1,
Ddx25, Dhcr7, Dnajc7, Dnm1, Drap1, Dynll1, Dynll2, Dynlrb1, Edf1, Eef1a2, Eef2, Efhd2, Eid2, Eif1, Eif3c, Eif3i, Eif3k, Eif4a1, Eif5a, Elob, Emc10, Eno2, Eri3, Evi5l, Evl,
Fabp5, Fabp7, Fads2, Fasn, Fbll1, Fdft1, Fh1, Fkbp8, Fscn1, Fth1, Ftl1, Fus, Fzr1, Gabarap, Gabbr1, Gap43, Gapdh, Gdi2, Get3, Gh, Glul, Glyr1, Gm5805, Gm6788, Gnai2,
Gnb1, Gnb2, Gorasp2, Gpx1, Gpx4, Grina, Gstm5, Gstp1, Gtf3a, H19, H1f0, H2ac23, Hacd1, Hax1, Hba-a2, Hbb-b1, Hk1, Hmgn2-ps1, Hnrnpa3, Hnrnpab, Hsdl1, Hsp90aa1, Hsp90ab1, Hspd1, Hsph1,
Ifitm2, Igfbp2, Igfbp5, Igsf21, Isyna1, Jpt1, Jund, Kdelr1, Kif1a, L1cam, Ldha, Lgals1, LOC100044627, Lrrc4b, Lxn, Ly6h, Fez1, Mab21l2, Maged1, Map1lc3a, Map7d1, Mapk3, Mapk8ip1, Mcts1, Mlf2,
Mn1, Mrfap1, Mrpl30, Mrps16, Mrps34, Mt3, Mtch1, Myl6, Ncdn, Ndufb10, Ndufs3, Ndufs5, Nedd4, Nelfb, Nnat, Nono, Nr2f1, Nucleolin, Nudc, Nxph4, Oaz1-ps, Olfm2, Olig1, Pacs1, Pafah1b3,
Palm, Pcbp1, Pcbp2, Pcdhga10, Pcsk1n, Pdia3, Pea15a, Pgam1, Pgap4, Pgls, Phax, Phb2, Phpt1, Pkm, Plagl1, Pld3, Plppr2, Pltp, Pnma8b, Podxl2, Ppdpf, Ppme1, Ppp1ca, Ppp4c, Pqbp1,
Prdx2, Prepl, Prkar1b, Prkcsh, Prmt1, Prmt2, Prpf8, Cap1, Psma2, Psmb5, Psmb6, Psmb7, Psmc4, Psmd8, Psme1, Pygb, Rab1b, Rab5c, Rabac1, Rac3, Rbbp4, Reep5, Rhoa, Rnd2, Rnf187,
Rpl17-ps9, Rpl19, Rpl28, Rpl36al, Rpl8, Rplp0, Rplp1, Rplp2, Rpn2, Rps10, Rps15, Rps15a, Rps18-ps6, Rraga, Rrp1, Rtn2, Rusc1, Scd2, Scg5, Sdhc, Sec61g, Selenok, Selenow, Septin5, Sf3a2,
Sgta, Sh3bgrl3, Sirt2, Slc12a5, Slc24a3, Slc3a2, Smarcd3, Smim48, Snap47, Snapc2, Snrpe, Spock2, Sptan1, Sqstm1, Add1, Srebf2, Srsf9, Sst, Stmn4, Strn4, Stt3b, Stub1, Stxbp1, Supt5, Sv2a,
Syn1, Syt5, Tacc2, Taldo1, Tbcb, Tceal9, Tcp1, Tecr, Timm17b, Tkt, Tle5, Tm7sf2, Tmed9, Tmem147, Tmem151a, Tmsb10, Tomm6, Tox2, Tpi1, Tpm3, Tram1l1, Trappc3, Trim28, Trim3, Trim32,
Trim35, Tro, Tsc2, Tsc22d1, Tsen34, Tspan13, Tspan6, Tspyl4, Ttc9b, Ttyh3, Tubb2a-ps2, Tubb2b, Tubb3, Tubb4a, Txn1, Ube2s, Ube2v1, Ubxn1, Uqcrc1, Uqcrh, Usp11, Usp5, Vamp2, Vat1l, Vcp,
Vim, Vps41, Vstm2l, Washc5, Wbp2, Wdr6, Ywhae, Ywhag, Zfp428, Zfp580, Znhit1

Down-regulated or lower (239):
2810037O22Rik, 9630010G10Rik, Acat1, Actg1, Actr3, Adnp, Apoe, Armcx2, Armcx3, Atp5f1b, Atp5mk, Atp6ap2, Atp6v1a, Basp1, BC094435, Bex1, Bnip3, Bpnt2, Btbd1, Btg1, C78339, Cadm1, Camk2n1, Capza2, Cat,
Cbx3, Chmp4b, Clcn3, Cltc, Cmpk1, Cnep1r1, Cntn1, Cox6a1, Cox6b1, Cox6c, Cox7a2l, Cpe, Cst3, Ctnnd2, Cyc1, Dctn6, Ddx3x, Dek, Dmxl2, Dnaja1, Dync1i2, Eef1a1, Eef1g, Eeig2, Eif2s3x,
Eif3e, Eif4a2, Enc1, Ero1a, F2r, Fhl1, Fnbp1l, Fyn, Gja1, Gm13363, Gm13430, Gm16374, GM19420, GM19558, Gm2897, Gm3373, Gm4076, Gm7536, Gm8225, Gnai1, Gng10, Gng4, Golm2, Gpm6a, Gpm6b,
Grm3, Gsk3a, Gtf2a2, H3f3b, Hdac3, Hmgn3, Hnrnpa0, Hpf1, Ints6, Irs1, Klhl9, Lgalsl, LOC100048552, LOC100503055, LOC100503721, LOC100504949, LOC100505062, LOC630855, Lrrc58, Map1b, Map2, Marcks, Mdh1, Mdh2, Meg3,
Mff, Mob4, Morf4l1, Morf4l1-ps1, Morf4l2, Pfn2, Psap, Nap1l5, Nbea, Ncald, Ncam1, Ncan, Nckap1, Ndfip1, Ndn, Ndufa1, Ndufa13, Nefl, Negr1, Nme1, Nme2, Nop10, Nptn, Nrep, Nsfl1c,
Nsmf, Pabpc1, Paip2, Pak3, Pcdh8, Pcnp, Pcp4, Pdcd5, Pdha1, Pgm2l1, Pgrmc1, Pkia, Ppp3ca, Psma5, Psmd14, Ptn, Ptp4a1, Rab3a, Rab5a, Rab6a, Rad21, Rapgef2, Rbm7, Rfx7, Rheb,
Rhoq, Rian, Rnf152, Rnf227, Rnf5, Rnf7, Romo1, Rpl11, Rpl13, Rpl13a, Rpl14, Rpl15, Rpl22l1, Rpl26, Rpl3, Rpl31-ps12, Rpl34, Rpl36a, Rpl38, Rpl6, Rpl9, Rps14, Rps2, Rps23, Rps24,
Rps25, Rps28, Rps5, Rps8, Rpsa, Rtraf, Rundc3b, Selenof, Selenop, Selenot, Sesn3, Sh3bgrl, Shtn1, Skp1, Slc25a46, Slc30a9, Slc4a10, Smim13, Smim15, Snap25, Snca, Snhg6, Snhg8, Srp14, Srp19,
Srp9, Srsf5, Stmn2, Stox2, Syt4, Tac1, Taf9-ps, Tcl1b3, Tdg, Tmem181b-ps, Tmsb4x, Tomm20, Trappc2, Tsn, Tspan3, Ttc3, Tuba1a, Tuba1b, Tuba3a, Tubb2a, Tubb5, Tusc3, Ubb-ps, Ube2d3, Uba52,
Vbp1, Vdac3, Wsb1, Wtap, Xist, Ybx1, Ywhah, Ywhaz, Zbtb18, Zbtb41, Zcchc12, Zdbf2, Zic1, Zranb2

Gene set: Psap KO mouse GSE8307 sample 2484
Study: GSE8307
